Bromodomain Inhhibitor Genetically Non-Small GSE114601 2
Mus musculus, Enrichr library RNAseq Automatic GEO Signatures Mouse

Study: GSE114601
Set type: genes differentially expressed between conditions of a GEO RNA-seq study

Up-regulated or higher (250):
Cpxm1, Adrb1, Ankrd33b, Gstp-ps, Efr3b, Gm13577, Mmp15, Gm28035, Nanp, Igsf3, Nsg1, Nxn, Abca8a, Runx1t1, Tmem100, Ntrk2, Csf1r, Hoxa6, Kank1, Dennd5b, Bnc2, Chl1, Chsy1, Adam1b, Fgl2,
Gemin4, Cys1, Mmp2, Rbp7, Dpysl3, GM10800, Atf5, GM10721, Znf41-ps, Trp53inp1, Pcdha5, Rpl28-ps1, Gm10146, Rttn, Crebrf, Sema6c, Dhrs4, Frs3, Fbln1, Slc43a3, Lims2, Retnla, Nt5dc3, Sh3bp1, Heg1,
Selenbp1, Gm29394, Kalrn, Apob, Upk1b, Rps12l1, Brd1, Cbfa2t3, Cep85l, Ppihl, Txnip, Gm12751, Plxdc2, Gm12191, Ror2, Cp, Tob2, Foxo1, Elapor1, Map3k6, Csrp2, Ces1d, Myom1, Adrb2, Gm10132,
Rpl14-ps1, Ramp2, GM10719, Heyl, Adamtsl1, Osbpl1a, Folr1, Sesn1, Sstr2, Npr1, Fam13a, D6Ertd527e, Hhip, Arc, Grem2, Plpp4, Brinp1, Glul, Pcdhga6, Aldh1a1, Sox11, Ddr2, Nfatc1, Scn5a, Ralgapa2,
Sema3g, Ssbp2, Ccdc85a, Mt2, Lifr, Trhde, Cacna1g, Rps23-ps1, Ltbp4, Herpud1, Add3, Ybx2, H2-Aa, Dact1, Zbtb16, Adcyap1r1, Mecom, Tox3, Slc6a20a, Slc6a2, Corin, Hlf, Med13l, Cxcl14, Mybpc2,
Irag2, Slit3, GM10801, GM10718, Enpp2, Reln, Prkaa2, Dcn, Ccp110, Aspn, Pcdhga5, Pcdhac2, Zbtb44, Ucp2, Traf1, Igkv1-110, Foxred2, Ttn, Col3a1, Hpgd, Etfbkmt, Slc7a8, Tlr6, Itpr1, Sort1,
Igkc, Arhgef3, Rab3d, Slc5a1, Ccdc162, Fcgrt, Gvin1, Tox, Cfh, Cbr2, Arl6ip1, Jchain, C4b, Klhl25, Tef, Rorc, Tnik, Gm20521, Pcdhgb5, Klf11, Zfp1009, Sco2, Pcdhgb6, Rbfox3, Egr3,
Ighg2b, Nrxn2, Gm6563, Stim1, Igha, Hmgcs2, Slc3a1, Acta1, Tent5c, Cpn1, Sult1a1, Cdkn1c, Cyp2f2, Obscn, Igkv1-117, Adgrb2, Ighg1, Igkv2-137, 2610028H24Rik, Daam2, Ctdsp2, Cxcl12, Ighm, Hmcn1, Nexn,
Carmil3, Hoxa4, Frmpd4, Slc29a1, Psca, Igkv10-96, Neb, Aplp2, Sparcl1, Adamtsl5, Slc1a2, Sulf1, Tek, Gm18711, Mef2c, Ubxn10, Adamtsl2, Myb, Gem, Pon1, Pcsk5, Scarb2, Tmtc1, Dpyd, Mknk2,
Dlgap1, Pdk4, Abat, Lrrc31, Misp, Apobec3, Acot1, Ighv5-17, Dnah3, Scgb1a1, Pde1b, Hoxb4, Oat, Amd-ps4, Septin3, Ccdc141, Cdh11, Cds1, Scube3, Rsbn1, Il2rg, Adgrb1, Sox2, Gramd2a, Ptgis

Down-regulated or lower (250):
2200002D01Rik, A930004D18Rik, AC149090.1, AC152063.15, Acap1, Acoxl, Adam9, Adamdec1, Adamts18, Adcy3, Adpgk, ADSS, Agrn, Ahnak2, Alpi, Amelx, Ang5, Ankrd13b, Ap3s1-ps1, Apln, Arg1, Arhgap6, Atp13a4, Atp2c2, B3gnt7,
BC021767, BC022687, BC037034, BC048546, Bcan, Bcl2a1b, Bfsp1, Bicdl1, Bpifa1, Bst1, Carnmt1, Ccdc63, Ccdc88b, Cd28, Chil3, Chil4, Clcf1, Clcn5, Cldn4, Cmbl, Cngb1, Col4a6, Cox4i2, Cpt1b, Ctnnd2,
Ctsc, Ctu2, Cwh43, Cxcl15, Cyb5b, Cyp21a1, Dnah2, Dock4, Dok3, Dpep2, Dpep3, Dpp3, Dusp4, Dysf, E030024N20Rik, Egln3, Eid1, Eif2s3y, Elovl1, Emp1, Eno2, Epha7, Evi2b, Fam25a, Fam32a,
Fam78a, Fdps, Fetub, Fras1, Galnt2, Gcnt1, Rgs16, Ghrl, Gins2, Gjb3, Gk, Gkn2, Gm12070, Gm14399, Gm14410, Gm15163, Gm15720, Gm17229, Gm18665, Gm19426, GM20390, Gm21596, GM21967, Gm28042, Gm38158,
Gm5499, Gm5559, Gm6501, Gm7498, Gm9742, Gm9836, Gpx2, Grem1, Grhl1, Gsap, Gstm7, Gsr, Gvin2, Gzme, H1f5, H2-T3, H2ac8, Hmga2, Hnrnpa1l2-ps, Hsdl1, Htr2c, Hunk, Hvcn1, Id2, Ier2,
Igf2bp2, Igsf9b, Il18r1, Inf2, Itga2, Itih2, Ivl, Jade3, Jmjd7, Kcna3, Kcnc3, Kcnn3, Krt14, Krt6a, L1cam, Lama1, Lamc2, Las1l, Lgals8, Lman1l, Lpcat1, Lrp8, Lrrc10b, Lsm7, Lyset,
Lzts1, Mab21l4, Marco, Mcpt1, Mfsd2a, Mlph, Moxd1, Mrps31, Ms4a8a, Msln, Mtap, Myh7b, Nacad, Ndrg4, Nrk, Nuak2, Padi4, Pafah2, Palm3, Pank1, Paqr8, Pax9, Pcnx4, Pde1c, Pdpn,
Pdyn, Pdzd4, Pgd, Pgk1, Phf24, Phka2, Pik3r3, Pilra, Pkhd1, Plxnd1, Ppl, Ppp1r14b, Pprc1, Procr, Prps2, Prr5, Psat1, Ptgr1, Pthlh, Ptprn, Rab11fip5, Rab15, Ralgps2, Ranbp17, Rcan2,
Rgs4, Rgs8, Rnaseh2c, Rps27rt, Rps6ka4, Rtl1, Ryr3, Sack1a, Sdf2l1, Septin9, Serpinb2, Serpinb5, Shisa6, Slc16a12, Slc19a3, Slc25a35, Slc2a1, Slc39a8, Slc68a1, Slc9a5, Snapc2, Snx32, Stambpl1, Syt8, Tenm4,
Tes, Tfap2b, Tfec, Tff1, Tgfbr1, Tmem150a, Tmem203, Tnfrsf23, Tnfsf9, Tnni2, Tprn, Trim6, Trub1, Ttc9, Tubb2a, Tubb6, Unc13d, Wdr72, Wfs1, Wnt7a, Zc3h12b, Zfp454, Zfp605, Zmat4, Zranb3
